Gene list: BRD-K19085288
Species: Homo sapiens
Database: Harmonizome dataset LINCS L1000 CMAP Chemical Perturbation Consensus Signatures
Set type: small molecule perturbation
Association: gene-small molecule associations by differential expression of gene following small molecule perturbation
Measurement: gene expression by L1000 assay

Increased expression (260):
MN1, POLG2, BRINP3, TEX14, BRDT, NIT1, FAM169A, PSME4, PLA2G5, MAP3K3, RBCK1, FZD3, S100A4, CEP55, EPHA7, ANKEF1, SLC25A31, CADM4, PPP2R3B, LGALS3, CETN3, NKX3-1, TDRKH, DUSP2, SYTL2,
MATCAP2, ACTL8, LRP2BP, TMPRSS2, ST8SIA5, ADAM2, DGKD, GID4, CA10, CA3, SLC9A2, RNF216, EPB42, HMGN5, NDUFAF5, PKD1, DMRT1, BRWD1, PAGE1, SETMAR, ZC2HC1C, TP53AIP1, MYO9B, ALK, ARHGAP28,
PIK3R1, SOX30, DLX4, ZNF471, DMP1, DAZL, TUBG2, ASCC2, RHBDD3, ANKRD7, STAG3, ARHGAP4, IFNW1, GAPDHS, CHD1, ODAM, PSMD5, MKRN1, CDON, SLC7A5, AKAP13, IL9, COASY, SLC38A1, PIN1P1,
ACSL6, CFP, SKI, FYCO1, IL2, TXNL4B, TSSK1B, SLC14A1, ELN, CT55, IL13RA2, NOC4L, AHSP, ATOSB, LPAR2, NUP62CL, PGK1, MAGEB2, MTTP, LZTS1, IPO13, ANKRD36, SIRT4, CALCOCO2, CD3G,
IFNA2, POPDC2, AP5Z1, ZDHHC8BP, NBEA, ZBBX, NONO, ELOVL6, TULP2, INTS1, BMP1, TMEM51, EEF1A2, MMP13, RNF17, CDR1, BRD9, GAPVD1, RBM38, ADAM29, TTC12, DNMT3L, IBSP, ULK1, MARS1,
XPO4, PDC, PEX11A, SHOX, ZNF266, FBXO41, SMOX, RWDD2A, SETX, MB, GCM2, DDX4, ATP1A2, PIWIL1, MYLK3, SYCE1L, DNASE1, CCN5, ADARB1, TNFSF9, CD9, ZBTB6, GLP2R, LDHAL6B, OR2F2,
RIBC2, WDR25, TMSB10, PHKA2, PRKACG, ZNF613, TENM1, FZD7, NFATC2IP, CYP39A1, PRMT8, GPRC5C, SEMA3E, TPTE, IL17A, DGKA, ELAC2, SIN3B, IL23A, LIMD2, GNA12, KDM4D, LINC00588, ANKH, IZUMO4,
TRAF4, SNTA1, LRRC49, BBS4, MIOS, FLAD1, BTBD18, H2AJ, CEP72, MORC2, CCNT1, PIKFYVE, CBS, TBC1D8, ST6GALNAC4, RYR3, MTMR11, ACOXL, GUCY1B2, UPP1, OSR2, CT62, OPLAH, SORBS1, TRAPPC8,
ZNF112, PCGF1, FCGR1A, PCYT1A, MARCHF6, PPP1R2C, PDS5B, GRIA1, PIAS1, REG3A, REG1A, TAF7L, BPGM, MYO3A, GARNL3, SLC6A1, HSD17B6, CAMK4, TEX12, SPI1, ARRB2, PAPOLB, GNMT, RNF19A, HOMER1,
ZNF407, KIF22, SH2B1, ZNF79, SEC14L4, KLHDC2, ATG4B, SCAPER, SPHK1, IRF3, BAZ2A, P2RY1, MST1, PLEKHS1, AFAP1, PLXNB3, EFNB3, KCNE1, CCDC121, PMCHL1, MAPKBP1, GALR1, GPM6A, HTR1D, SRD5A3,
SI, NUP155, TSPAN9, AICDA, DCAF15, KCNMA1, MYT1, BCAP31, TRABD, CDK5RAP3

Decreased expression (262):
DYNC1I2, UBE2J1, CFL1, RALB, MSRA, PLPBP, DNASE1L3, ENOSF1, IDO1, TCERG1, MRAP, CFDP1, P2RY14, CAVIN2, LXN, KRT10, PLSCR4, SLC8A2, APOL1, NDN, ZNF835, YES1, OR7A5, MEFV, WDR45B,
LDB2, PTPN12, CCND1, SCGB2A1, ACKR2, KYAT3, CLEC4A, RAB32, CFAP70, FAM32A, EIPR1, THBD, HOXB6, QDPR, RSL1D1, HOXB2, HOXB5, PRRG4, ARHGAP15, DEFB4A, MRPL11, TTC22, RTF2, RGL1, PFDN1,
VDAC1, PDE3A, SCFD1, ICAM3, COPS6, ARPC1A, TOP2A, ITFG1, CYTIP, IL16, DENND2D, SLC25A24, SERPINB10, CDKN1B, RPL27A, TRIT1, RWDD1, PFDN4, MRPS22, VPS35, TBCE, LRRN2, MAGEH1, KLK6, VTI1B,
GNAI3, SPG21, COPS2, DPAGT1, TTC1, TRMO, LRPPRC, GNG5, FCAR, PPA1, LRRC8D, CAND1, PSMA7, BANK1, TESMIN, PPA2, CSF2RB, TPRKB, GIMAP4, CYFIP1, OLA1, PTGS1, FAIM, PRY, TMEM176A,
MSRB2, MMP26, AIF1, GIMAP5, SLPI, TCTN2, FASTKD2, PIK3CG, USP14, FAM107A, MCFD2, EIF3J, SLIRP, EYA3, ERO1A, MAIP1, HLA-DOB, MAG, AK5, CXCR6, TDP2, WHR1, FADD, SIRAL2, AFG3L2,
SIGLEC5, SFTPC, BBOX1, TNFSF10, PTPRN2, SYT2, ACTB, TADA2A, MNDA, NUDT21, ALPL, PDCD5, MTHFD1, MCM2, P2RY13, STEAP1B, CRYGD, ASAP2, WIPF1, CPA3, TBCB, PGRMC1, PKLR, EIF3M, EPB41L3,
LUZP2, ECI2, KLK7, SLAMF8, SCGB1D2, CCL13, CPN1, GTF2H1, POLD3, RACK1, BTN3A1, NCK1, HOXB3, PSME3IP1, FOLR2, RTL8C, ELOB, PSMD7, BCL11A, PGBD5, TEX10, ARPC3, TMEM260, IFNA7, SLC30A9,
UBE2V2, MUC1, SLC17A6, CCNG1, STOML2, FANCE, TXN, QTMAN, PIGK, SLCO2B1, ELP3, COX7A2L, GNS, RND3, LSM7, TUBA8, KCNJ2, CMAHP, BEX1, PGLYRP4, SDHD, SORD, TMEM176B, PELI2, MARCKS,
LEPROT, SPTLC1, MCM4, ELAVL2, UBA2, SLFN12, ASNSD1, NPY1R, ADGRA3, GFRA4, WASHC5, SLC22A6, GPR52, NDUFS4, ATP5MC3, FBXL4, MDM2, PSMB6, HAO2, TFG, CST7, TRMT13, POLH, RBBP8, DERL1,
CHRNA2, NHEJ1, SIAH1, IL15RA, NMD3, FMO1, F2RL2, PCDH12, CA14, SYF2, NDUFAB1, GNAQ, FTSJ1, LAPTM4B, CTNNA3, PCLAF, TAP2, VPS8, CD164, GGH, SHBG, CLDN10, JUN, GP1BA, RBM3,
IRAK3, RAP1GDS1, RNF138, H6PD, CCL19, OR52A1, MILR1, YWHAH, SLC12A3, PTPRN, VPS52, NETO2
